Organism: Homo sapiens
Source: Harmonizome dataset Tahoe Therapeutics Tahoe 100M Perturbation Atlas
Set type: drug perturbation
Association: gene-drug perturbation associations by differential expression of gene following drug perturbation
Measurement: gene expression by RNA-seq

Increased expression (100):
EEF2, MKI67, GAPDH, TPT1, PCDH7, ARL6IP1, USP9X, TRIO, RPS12, PDE4D, MYO9A, SPTBN1, OGA, RPS2, PDE10A, SQSTM1, HMGA2, RPS6, IGF2, PRELID2, SET, NAV2, RPS8, EIF1, MT2A,
FN1, TIAM2, TNS3, SCLT1, TOP2A, CUBN, SLC38A2, RPL37A, AHNAK, RPL5, IGF2BP3, MAGI2, BCAS3, HSP90AB1, ARRDC3, RPL26, RPS20, CKAP5, IER3, RPL7, DOCK1, PDK4, CKAP2, SPTAN1, RAD51B,
MED13, SFPQ, VIM, ADM, KANSL1L, PRKN, CENPE, LMO7, YWHAE, CNTRL, ASPM, VPS13C, FNDC3A, HOXA3, MAP3K14, SAMD4A, TPX2, SERPINE2, WDPCP, DYNC1H1, CREBBP, NIPBL, TSHZ2, EXOC6B, BPTF,
MIB1, RPS27, RBMX, RPLP0, DNAH14, CCNI, SMC6, SERINC1, CAND1, PITPNC1, VMP1, COL5A2, ST3GAL3, FBN1, TACC3, N4BP2L2, DCAF7, SYNE2, SPAG9, BRD8, DDX50, SOS1, EZH2, ACYP2, RACK1

Decreased expression (100):
MEST, PEG10, PRKG1, CADM2, MGP, ZEB1, B3GALT1, SCD, TPK1, PTMA, AFF4, MED13L, MEOX2, SEPTIN11, ZNF292, QKI, NFIB, GBE1, NFIA, SRPK2, KMT2C, IMMP2L, VEGFA, HNRNPU, COL1A2,
KAZN, TMSB10, KMT2E, MATR3, LDHA, SPPL3, FNDC3B, KDM5B, NCOR2, SSBP2, PDGFC, TEAD1, CANX, THSD4, TRERF1, ANKRD17, TTC3, RAB7A, GOLGA4, ZFHX3, ACSL3, MAP1B, COTL1, RBM25, HSP90AA1,
PDIA3, CALD1, MSI2, YBX1, PLS3, BTBD3, LCORL, FUT8, UBE2D3, CTBP2, DLG1, CALR, IGF2R, SREBF2, HNRNPA1, MKLN1, KIRREL1, PDS5B, PCM1, ZFP36L1, TM9SF3, BCOR, PIAS2, ARHGAP12, DIPK2A,
RREB1, BSG, PIK3C2A, RNF145, TNIP1, TIMP1, CSDE1, PRRC2B, RPS24, EPB41L2, DYRK1A, NBEA, REV3L, POU2F1, RFX7, SREK1, ZMIZ1, HSP90B1, HDLBP, GSPT1, S100A9, BMPR1A, GSE1, FBXO11, SBF2

Gene list: 9-ING-41_AN3 CA
9-ING-41 perturbation in AN3 CA cell line (Tahoe Therapeutics)
